Organism: Homo sapiens
Source: Enrichr library LINCS L1000 Chem Pert
Set type: genes differentially expressed after treatment with a drug or compound
Resource: https://clue.io/

Up-regulated or higher (86):
RAB11FIP1, MSX1, PERP, TXNIP, IFRD1, CD53, H2AC6, STC2, PLEKHB1, REEP5, SLC11A2, ARG1, DEFB1, COL1A1, DDIT4, FLNB, CYLD, COL1A2, H2BC21, BHLHE40, NDRG1, CLU, JUND, MMP9, ASNS,
GLUD1, CLIC3, S100A4, CXCL3, HSPA1A, TACSTD2, TGFB3, CALML5, ARG2, PTGS2, ATF3, KRT14, FLG, LCN2, IFITM2, BCAT1, ALDOC, CDKN1A, AHSG, VCAM1, SELENOP, YTHDF1, SOD2, ADA2, CXCR4,
PDLIM5, HBD, ATP6V0E2, KRT16, PRR7, SCARB2, LIPA, BDH1, TMEM45A, ID4, CSGALNACT1, SFN, ID2, NCF4, COASY, TSPAN13, IFITM1, LAPTM5, CHI3L1, COL3A1, CD9, NTRK2, GLUD2, HSP90B1, PSAT1,
CGA, TMT1A, ITM2C, PLAC8, HSPA5, COL9A3, CCDC6, ATP6V0B, BCAM, CHPT1, H1-2

Down-regulated or lower (82):
ADH1B, ALDH1A2, ANXA10, AOX1, AURKB, BIK, BRCA1, CDK2, CDK4, CEP15, CEP55, CLEC11A, COA3, COG4, COMMD4, CTBP2, CX3CR1, DDB2, DESI1, DKK1, DKK3, DNPH1, EIF5, EMG1, FABP4,
FANCI, FMO1, FZD2, GALE, GAMT, GEMIN6, GINS4, HACD1, HDAC6, HLA-DQA1, HLA-DRA, HTATIP2, IGF2BP3, IL1B, INPP4B, KIF14, KLHL9, KRT19, KYNU, LRP10, MAPK13, MMP1, MRPL12, MRPL57, MSRB2,
NDUFAF3, NEFL, NEIL3, NOL3, NR2F2, ORC3, ORMDL2, OSBPL1A, OXLD1, PAPSS2, PIGP, PLN, PPP2R3C, PSRC1, RECK, RFC5, RGS13, RRM2, SERPINE1, SLC37A4, STRA13, SUCLG2, SYT1, TCN1, TP53I3,
TPBG, TYMS, UCP2, VCAN, ZBTB16, ZFPM2, ZWINT

Gene set: LJP005 PC3 24H-AS-601245-3.33
